Organism: Homo sapiens
Source: Harmonizome dataset Tahoe Therapeutics Tahoe 100M Perturbation Atlas
Set type: drug perturbation
Association: gene-drug perturbation associations by differential expression of gene following drug perturbation
Measurement: gene expression by RNA-seq

Increased expression (100):
FN1, FTH1, HSP90B1, NRG1, PGK1, HMGA2, NDRG1, P4HB, SLC5A3, B2M, EEF1G, AKAP12, PKM, SLC38A2, GBE1, SFTPA2, IGF2, PDIA3, PDE4D, FAM13A, ENO1, LIMCH1, MRPS6, PLIN2, SAMD4A,
TRIO, MCL1, APLP2, PHLDA1, P4HA1, PAG1, TANC2, IRAK3, ACTG1, BNIP3, GPRC5A, DUSP6, SLC2A3, ERGIC1, STC2, ERRFI1, ITGA3, PLOD2, GLUL, ITGB4, MYOF, HLA-A, HILPDA, EFNA5, NCOR2,
NFE2L1, FLNB, ARID1A, SLC2A1, SERPINE1, FLNA, HSP90AA1, BIRC3, MYADM, CD109, EEF2, ESYT2, WSB1, SCD, CALR, FRY, POTEF, FOSL1, CTSD, BNIP3L, NEBL, IL6, MNT, RAD51B, CITED2,
ANXA5, TMEM65, KCNMA1, TGM2, ARFGEF3, HMGA1, FAM107B, STC1, PLCB1, HDGF, GNPDA1, ADNP, PTPRM, RFX2, PTPRD, SHC1, FOCAD, EMP1, EIF2S2, LIFR, TGFBI, AFF1, SLC25A37, IFI6, HOMER2

Decreased expression (100):
PTGS2, CYP1B1, EXT1, VCL, SQSTM1, CANX, TMSB10, HIF1A, ITGA2, FNDC3B, ASPH, HNRNPH1, PRRC2C, GAPDH, ITGA1, SYT1, NTN4, RAB31, NPM1, MT2A, ATP2B1, ARL6IP1, OSMR, ETNK1, PTMA,
OGA, B4GALT5, ARID4B, MAP1B, NIPBL, NCOA7, HDLBP, RBM39, HNRNPA2B1, TOP1, GLIS3, ZSWIM6, RABGEF1, MBD5, ZC3HAV1, RRBP1, HSPA5, AHR, CXCL8, ETV6, MKLN1, VMP1, CTNND1, NHS, FNBP1,
NFE2L2, BRAF, MAPK8, DCBLD2, SIPA1L1, STAT1, FTL, RAB7A, SMOX, KCNQ5, SEC31A, ZC3H11A, NR3C1, JMJD1C, MYO10, AHRR, GOLGB1, FBXW11, RAD21, RPS6KC1, SMYD3, KMT2E, ARHGAP5, WWTR1, AEBP2,
FNDC3A, MAP4K4, LTBP1, ABL2, ASH1L, PSME4, CD44, HS2ST1, CARD16, DLG1, TMSB4X, SMURF2, ZNF644, HPCAL1, EREG, POLR2A, SP100, PALLD, LCORL, GNAS, NEK7, ARPC2, RPS24, FOXP1, AFF4

Gene list: Medroxyprogesterone acetate_SW 900
Medroxyprogesterone acetate perturbation in SW 900 cell line (Tahoe Therapeutics)
